Set: CPC018 A375 6H-menadione-10.0
Species: Homo sapiens
Database: Enrichr library LINCS L1000 Chem Pert
Set type: genes differentially expressed after treatment with a drug or compound
Resource: https://clue.io/

Up-regulated or higher (115):
- GYS1 (glycogen synthase 1)
- ARHGAP33 (Rho GTPase activating protein 33)
- HSPH1 (heat shock protein family H (Hsp110) member 1)
- GTF2E2 (general transcription factor IIE subunit 2)
- AMDHD2 (amidohydrolase domain containing 2)
- PRCP (prolylcarboxypeptidase)
- AQP1 (aquaporin 1 (Colton blood group))
- PGR (progesterone receptor)
- SIRT3 (sirtuin 3)
- PHGDH (phosphoglycerate dehydrogenase)
- CCDC59 (coiled-coil domain containing 59)
- SOS2 (SOS Ras/Rho guanine nucleotide exchange factor 2)
- NR0B1 (nuclear receptor subfamily 0 group B member 1)
- TWF2 (twinfilin actin binding protein 2)
- LAP3 (leucine aminopeptidase 3)
- PPP2R5D (protein phosphatase 2 regulatory subunit B'delta)
- UBQLN2 (ubiquilin 2)
- AASS (aminoadipate-semialdehyde synthase)
- CHD8 (chromodomain helicase DNA binding protein 8)
- ARID5B (AT-rich interaction domain 5B)
- CCNA2 (cyclin A2)
- ZNF586 (zinc finger protein 586)
- TFCP2 (transcription factor CP2)
- KIF18B (kinesin family member 18B)
- RASA1 (RAS p21 protein activator 1)
- P2RY13 (purinergic receptor P2Y13)
- KERA (keratocan)
- ATP2B3 (ATPase plasma membrane Ca2+ transporting 3)
- MELK (maternal embryonic leucine zipper kinase)
- NPRL3 (NPR3 like, GATOR1 complex subunit)
- MTERF3 (mitochondrial transcription termination factor 3)
- ASPN (asporin)
- MOG (myelin oligodendrocyte glycoprotein)
- NR0B2 (nuclear receptor subfamily 0 group B member 2)
- HSP90B1 (heat shock protein 90 beta family member 1)
- FBXO24 (F-box protein 24)
- HNF4G (hepatocyte nuclear factor 4 gamma)
- CALCRL (calcitonin receptor like receptor)
- CEP104 (centrosomal protein 104)
- PPCDC (phosphopantothenoylcysteine decarboxylase)
- NREP (neuronal regeneration related protein)
- CD44 (CD44 molecule (IN blood group))
- ARHGAP12 (Rho GTPase activating protein 12)
- ATP5MJ (ATP synthase membrane subunit j)
- KDM5B (lysine demethylase 5B)
- BCLAF1 (BCL2 associated transcription factor 1)
- ARL6IP1 (ARL6 interacting reticulophagy regulator 1)
- JPT2 (Jupiter microtubule associated homolog 2)
- IL21R (interleukin 21 receptor)
- GLP2R (glucagon like peptide 2 receptor)
- TBC1D13 (TBC1 domain family member 13)
- NPTN (neuroplastin)
- ADH5 (alcohol dehydrogenase 5 (class III), chi polypeptide)
- ELF5 (E74 like ETS transcription factor 5)
- SYTL2 (synaptotagmin like 2)
- CCL25 (C-C motif chemokine ligand 25)
- SPAG7 (sperm associated antigen 7)
- AFF1 (ALF transcription elongation factor 1)
- C11orf71 (chromosome 11 open reading frame 71)
- CACNA1D (calcium voltage-gated channel subunit alpha1 D)
- ARID4B (AT-rich interaction domain 4B)
- EGFR (epidermal growth factor receptor)
- ITM2B (integral membrane protein 2B)
- PAGR1 (PAXIP1 associated glutamate rich protein 1)
- PGAM1 (phosphoglycerate mutase 1)
- IGHM (immunoglobulin heavy constant mu)
- NFIB (nuclear factor I B)
- PTK2B (protein tyrosine kinase 2 beta)
- FOXC2 (forkhead box C2)
- SMNDC1 (survival motor neuron domain containing 1)
- OR10H2 (olfactory receptor family 10 subfamily H member 2)
- ZC3H7B (zinc finger CCCH-type containing 7B)
- BSPRY (B-box and SPRY domain containing)
- DICER1 (dicer 1, ribonuclease III)
- TCP10L3 (t-complex 10 like 3 (pseudogene))
- CLEC16A (C-type lectin domain containing 16A)
- APOE (apolipoprotein E)
- UTP14A (UTP14A small subunit processome component)
- KLHL35 (kelch like family member 35)
- CCR9 (C-C motif chemokine receptor 9)
- CLCNKB (chloride voltage-gated channel Kb)
- CALU (calumenin)
- FN1 (fibronectin 1)
- ARHGAP35 (Rho GTPase activating protein 35)
- NABP1 (nucleic acid binding protein 1)
- KIAA0894
- NR3C1 (nuclear receptor subfamily 3 group C member 1)
- HEMK1 (HemK methyltransferase 1, mitochondrial release factors N(5)-glutamine)
- GHR (growth hormone receptor)
- CHMP6 (charged multivesicular body protein 6)
- ARSD (arylsulfatase D)
- EGLN1 (egl-9 family hypoxia inducible factor 1)
- RGS10 (regulator of G protein signaling 10)
- DNAAF2 (dynein axonemal assembly factor 2)
- JMJD7 (jumonji domain containing 7)
- NPHP4 (nephrocystin 4)
- PTPRF (protein tyrosine phosphatase receptor type F)
- ADD3 (adducin 3)
- HYMAI (hydatidiform mole associated and imprinted)
- ITGBL1 (integrin subunit beta like 1)
- KHDRBS1 (KH RNA binding domain containing, signal transduction associated 1)
- EN1 (engrailed homeobox 1)
- DYNC1LI1 (dynein cytoplasmic 1 light intermediate chain 1)
- ADAMTS7 (ADAM metallopeptidase with thrombospondin type 1 motif 7)
- CCKBR (cholecystokinin B receptor)
- CACNG5 (calcium voltage-gated channel auxiliary subunit gamma 5)
- ATP6V0E1 (ATPase H+ transporting V0 subunit e1)
- COPZ2 (coat protein complex I subunit zeta 2)
- CACNG4 (calcium voltage-gated channel auxiliary subunit gamma 4)
- AICDA (activation induced cytidine deaminase)
- CCND1 (cyclin D1)
- UTP25 (UTP25 small subunit processome component)
- AKAP8L (A-kinase anchoring protein 8 like)
- HOMER2 (homer scaffold protein 2)
- CACNA1I (calcium voltage-gated channel subunit alpha1 I)

Down-regulated or lower (52):
- ABCD1 (ATP binding cassette subfamily D member 1)
- ABCF3 (ATP binding cassette subfamily F member 3)
- APPBP2 (amyloid beta precursor protein binding protein 2)
- ATF6 (activating transcription factor 6)
- ATP11B (ATPase phospholipid transporting 11B (putative))
- ATP5MJ (ATP synthase membrane subunit j)
- BHLHE40 (basic helix-loop-helix family member e40)
- CCDC22 (CCC complex scaffolding subunit CCDC22)
- CCDC33 (coiled-coil domain containing 33)
- CCDC40 (coiled-coil domain 40 molecular ruler complex subunit)
- CCL18 (C-C motif chemokine ligand 18)
- CDH22 (cadherin 22)
- CDHR1 (cadherin related family member 1)
- CEBPE (CCAAT enhancer binding protein epsilon)
- CIB2 (calcium and integrin binding family member 2)
- COG7 (component of oligomeric golgi complex 7)
- COPE (coat protein complex I subunit epsilon)
- CREB1 (cAMP responsive element binding protein 1)
- CREBZF (CREB/ATF bZIP transcription factor)
- CTDP1 (CTD phosphatase 1)
- CTNND1 (catenin delta 1)
- CTR9 (CTR9 component of Paf1/RNA polymerase II complex)
- CUL4B (cullin 4B)
- CWF19L1 (CWF19 like cell cycle control factor 1)
- DAXX (death domain associated protein)
- DCTN3 (dynactin subunit 3)
- DNAJB1 (DnaJ heat shock protein family (Hsp40) member B1)
- DNPH1 (2'-deoxynucleoside 5'-phosphate N-hydrolase 1)
- DPY19L2P2 (DPY19L2 pseudogene 2)
- EHBP1 (EH domain binding protein 1)
- ERLIN1 (ER lipid raft associated 1)
- FCER2 (Fc epsilon receptor II)
- FXYD6 (FXYD domain containing ion transport regulator 6)
- GPAA1 (glycosylphosphatidylinositol anchor attachment 1)
- GRIN1 (glutamate ionotropic receptor NMDA type subunit 1)
- GTF2IRD1 (GTF2I repeat domain containing 1)
- GTF3A (general transcription factor IIIA)
- HBS1L (HBS1 like translational GTPase)
- HLA-DMA (major histocompatibility complex, class II, DM alpha)
- KNOP1 (lysine rich nucleolar protein 1)
- LINC01565 (long independently transcribed non-coding RNA 1565)
- METRN (meteorin, glial cell differentiation regulator)
- NGRN (neugrin, neurite outgrowth associated)
- PSMD2 (proteasome 26S subunit ubiquitin receptor, non-ATPase 2)
- PSME2 (proteasome activator subunit 2)
- RLBP1 (retinaldehyde binding protein 1)
- RXYLT1 (ribitol xylosyltransferase 1)
- SGCB (sarcoglycan beta)
- STX4 (syntaxin 4)
- TFDP1 (transcription factor Dp-1)
- ZSCAN12 (zinc finger and SCAN domain containing 12)
- ZSCAN16 (zinc finger and SCAN domain containing 16)
